Gene set: Triamcinolone_SNU-423
Species: Homo sapiens
Database: Harmonizome dataset Tahoe Therapeutics Tahoe 100M Perturbation Atlas
Description: Triamcinolone perturbation in SNU-423 cell line (Tahoe Therapeutics)
Set type: drug perturbation
Association: gene-drug perturbation associations by differential expression of gene following drug perturbation
Measurement: gene expression by RNA-seq

Increased expression (100):
- MT2A (metallothionein 2A)
- AKAP12 (A-kinase anchoring protein 12)
- MT1X (metallothionein 1X)
- VEGFA (vascular endothelial growth factor A)
- NDRG1 (N-myc downstream regulated 1)
- FKBP5 (FKBP prolyl isomerase 5)
- ANGPTL4 (angiopoietin like 4)
- COL6A3 (collagen type VI alpha 3 chain)
- TBC1D8 (TBC1 domain family member 8)
- SAA2 (serum amyloid A2)
- HMGA2 (high mobility group AT-hook 2)
- IGFN1 (immunoglobulin like and fibronectin type III domain containing 1)
- TRAM2 (translocation associated membrane protein 2)
- PCBP3 (poly(rC) binding protein 3)
- HIPK2 (homeodomain interacting protein kinase 2)
- GBE1 (1,4-alpha-glucan branching enzyme 1)
- COL5A1 (collagen type V alpha 1 chain)
- MAGI2 (membrane associated guanylate kinase, WW and PDZ domain containing 2)
- INTS6 (integrator complex subunit 6)
- TSC22D3 (TSC22 domain family member 3)
- MT1E (metallothionein 1E)
- ERGIC1 (endoplasmic reticulum-golgi intermediate compartment 1)
- CEP250 (centrosomal protein 250)
- EFNA5 (ephrin A5)
- AGAP1 (ArfGAP with GTPase domain, ankyrin repeat and PH domain 1)
- ZMYND8 (zinc finger MYND-type containing 8)
- FBXO32 (F-box protein 32)
- SAA2-SAA4 (SAA2-SAA4 readthrough)
- RPS6KA2 (ribosomal protein S6 kinase A2)
- IMMP2L (inner mitochondrial membrane peptidase subunit 2)
- STC2 (stanniocalcin 2)
- LOX (lysyl oxidase)
- GLUL (glutamate-ammonia ligase)
- RPS10 (ribosomal protein S10)
- TFPI (tissue factor pathway inhibitor)
- MLPH (melanophilin)
- EEF2 (eukaryotic translation elongation factor 2)
- SIPA1L1 (signal induced proliferation associated 1 like 1)
- OSBPL8 (oxysterol binding protein like 8)
- VAC14 (VAC14 component of PIKFYVE complex)
- KLHL29 (kelch like family member 29)
- HS2ST1 (heparan sulfate 2-O-sulfotransferase 1)
- EPAS1 (endothelial PAS domain protein 1)
- BRD2 (bromodomain containing 2)
- FLNB (filamin B)
- MACF1 (microtubule actin crosslinking factor 1)
- ATP2B4 (ATPase plasma membrane Ca2+ transporting 4)
- SDC4 (syndecan 4)
- NCOR2 (nuclear receptor corepressor 2)
- GLRX (glutaredoxin)
- MAP4K4 (mitogen-activated protein kinase kinase kinase kinase 4)
- HERC4 (HECT and RLD domain containing E3 ubiquitin protein ligase 4)
- FLNA (filamin A)
- SERPINA3 (serpin family A member 3)
- STXBP5 (syntaxin binding protein 5)
- RERE (arginine-glutamic acid dipeptide repeats)
- COL27A1 (collagen type XXVII alpha 1 chain)
- HIVEP2 (HIVEP zinc finger 2)
- LDLRAD3 (low density lipoprotein receptor class A domain containing 3)
- NONO (non-POU domain containing octamer binding)
- DPYD (dihydropyrimidine dehydrogenase)
- IRS2 (insulin receptor substrate 2)
- SEPTIN9 (septin 9)
- JPH2 (junctophilin 2)
- ITPR3 (inositol 1,4,5-trisphosphate receptor type 3)
- DOCK5 (dedicator of cytokinesis 5)
- RPL37A (ribosomal protein L37a)
- PGM3 (phosphoglucomutase 3)
- NFE2L1 (NFE2 like bZIP transcription factor 1)
- BACE2 (beta-secretase 2)
- CUL4B (cullin 4B)
- PAG1 (phosphoprotein membrane anchor with glycosphingolipid microdomains 1)
- LAMC1 (laminin subunit gamma 1)
- BASP1 (brain abundant membrane attached signal protein 1)
- LHFPL2 (LHFPL tetraspan subfamily member 2)
- WNK1 (WNK lysine deficient protein kinase 1)
- CTBP2 (C-terminal binding protein 2)
- PRKCA (protein kinase C alpha)
- CHST15 (carbohydrate sulfotransferase 15)
- STC1 (stanniocalcin 1)
- WWOX (WW domain containing oxidoreductase)
- DEPP1 (DEPP autophagy regulator 1)
- CDK19 (cyclin dependent kinase 19)
- ABHD5 (abhydrolase domain containing 5, lysophosphatidic acid acyltransferase)
- RPS12 (ribosomal protein S12)
- ADM (adrenomedullin)
- BCL9L (BCL9 like)
- FAM13A (family with sequence similarity 13 member A)
- ESYT2 (extended synaptotagmin 2)
- ABLIM3 (actin binding LIM protein family member 3)
- PLEC (plectin)
- SMC1A (structural maintenance of chromosomes 1A)
- VAV2 (vav guanine nucleotide exchange factor 2)
- BCL2L1 (BCL2 like 1)
- IGF1R (insulin like growth factor 1 receptor)
- MKNK2 (MAPK interacting serine/threonine kinase 2)
- HDAC9 (histone deacetylase 9)
- RND3 (Rho family GTPase 3)
- LPCAT1 (lysophosphatidylcholine acyltransferase 1)
- PLIN2 (perilipin 2)

Decreased expression (100):
VIM FRMD4A FN1 HSP90AB1 GAPDH DCBLD2 CADM1 IER3 SOD2 CD44 PGK1 NAMPT ITGB1 FNDC3B HSPA5 ELL2 EDIL3 VCAN EXT1 DST HSP90B1 MARCKS IQCJ-SCHIP1 NPM1 AHNAK
STAT1 TOP2A ENO1 TRIO UBC PTMA SCD IGFBP3 IFIT3 UGCG VCL THBS1 ZNF292 PARP14 FTL PDE10A ATP13A3 COL1A2 RTN4 SBF2 GRIN2A DLG1 ARL6IP1 FRMD5 RPS6
YWHAZ ZFAND3 TPM4 SPARC SPAG9 TMSB10 PHLDB2 PCBP2 COL1A1 PLPP6 CENPF RPS27A GOLGA4 RBMS3 SFRP1 IL1RAPL1 MAP4 RAI14 KMT2E ANLN OGA ERO1A NT5C2 TMEM123 P4HA2
KDM3A FRMPD4 JMJD1C GLIS3 ACSL4 UBA6 NHS TPM1 CANX HIF1A IFIT2 MKI67 BICC1 TKT SMAD3 CDH13 CLIC4 ANKIB1 NUCKS1 EIF2AK2 LCORL CALD1 HLA-E LPP MX1
